BF-79-GG96_0.01uM
Homo sapiens, Harmonizome dataset NIBR DRUG-seq U2OS MoA Box Gene Expression Profiles

Dose=0.01uM, Idebenone, Antioxidants;Calcium Channel Modulators targeting CACNA1A, CACNA1B, CACNA1C, CACNA1D, CACNA1E, CACNA1F, CACNA1S, CACNB2, CACNB4, CACNG1, CACNA1I, CACNA1H, CACNA1G, CACNA2D2, CACNG3, CACNG2, CACNG5, CACNA2D3, CACNG8, CACNA2D4 (Novartis, 3686)

Link: https://pubchem.ncbi.nlm.nih.gov/compound/3686
Set type: drug perturbation
Association: gene-drug perturbation associations by differential expression of gene following drug perturbation
Measurement: gene expression by RNA-seq

Increased expression (5):
TMEM151B, MYL6, RRP9, RPL37A, RPL18

Decreased expression (15):
- GPBP1 (GC-rich promoter binding protein 1)
- RAN (RAN, member RAS oncogene family)
- COMMD3-BMI1 (COMMD3-BMI1 readthrough)
- ACOT9 (acyl-CoA thioesterase 9)
- CFH (complement factor H)
- DDIAS (DNA damage induced apoptosis suppressor)
- SLC25A21 (solute carrier family 25 member 21)
- HNRNPA3 (heterogeneous nuclear ribonucleoprotein A3)
- FBXO22 (F-box protein 22)
- EDIL3 (EGF like and discoidin domains 3)
- JPT1 (Jupiter microtubule associated homolog 1)
- RNF138 (ring finger protein 138)
- LRRC37B (leucine rich repeat containing 37B)
- SLC20A1 (solute carrier family 20 member 1)
- SF3B6 (splicing factor 3b subunit 6)
